Gene set: CPC006 HA1E 6H-b675700.cdx-0.04
Species: Homo sapiens
Database: Enrichr library LINCS L1000 Chem Pert
Set type: genes differentially expressed after treatment with a drug or compound
Resource: https://clue.io/

Up-regulated or higher (114):
AASS, ABAT, ABCA1, ABCA4, ADAM10, ADAMTS7, ADCY2, ADCYAP1, ADH5, AGO2, AKAP8L, ALDH3A1, ALDOB, AMT, AMZ2, ANKRD12, AOX1, AP2S1, AQP1, ARL6IP1, ASRGL1, ATP6V1E1, AURKA, BRD3OS, BSPRY,
BTBD2, C11ORF48, C11orf71, CABP5, CALM3, CAPG, CARMIL1, CCDC59, CCL25, CD4, CD40, CD81, CDH3, CDHR1, CENPC, CEP76, CFH, COL1A1, COL8A2, COPS7A, CPD, CPOX, CTF1, CXCR4, CYP2J2,
DERA, DICER1, DNAJB4, DPM2, DTNA, DTNB, DVL1, EML3, ENDOU, EP300, EPHA3, EPOR, ERGIC3, ERLIN1, FBXO9, FN1, FNBP1, GAPDH, HERC6, HINT1, HMG20B, HNF4G, HSP90B1, HSPH1, IFNGR1,
IGHM, IMPG1, INO80B, ITCH, KRT12, KXD1, LOXL1, MAP3K7CL, MELK, MLEC, MNAT1, NR0B1, NR0B2, NREP, OSBPL7, PACC1, PAX4, PGGT1B, PHGDH, PHKB, PLCE1, POLD4, PRCP, PTK2B, RBM15B,
REG1CP, RENBP, RFC2, RITA1, SMNDC1, SPICE1, TAF4, TBC1D1, TRIM13, TSKU, UBE2C, UBQLN2, VWA7, ZNF586

Down-regulated or lower (78):
ABCC3, ABCC6, ACOX1, ADO, AHNAK, ALDH9A1, ALDOA, ANKRD26, APOC4, ARHGAP32, ARHGAP33, ARL1, ARTN, ASGR1, ASGR2, ATXN2L, AUP1, B4GALT7, BCL6, BHMT2, CCDC33, CD3E, CDC14A, CDK10, CDK2,
CDKN2D, CHIC2, CHRD, CLEC1B, CLPP, CNOT4, COL4A3, COPB2, CPSF7, CRYZ, CSNK2A1, CSPG4, CYP2A7, DAXX, DNAJC9, DNASE1L1, DNPH1, DOCK6, DPY19L2P2, DZIP1, EIF5A, ELAVL1, EYA2, FBXW4P1, FH,
GALNT1, GNAI3, GNAS, GP9, GTF2E2, GULP1, HEBP1, HLA-DMA, HLF, HLTF, HOXA11, IFI16, KNOP1, L1CAM, MYL9, NOTCH2, NR1H2, NUP133, ODR4, P4HA2, PCM1, PIN1P1, PRKAR1B, RAB4A, RNPS1,
RPN1, SRCAP, TUBB6
